SPAG4
Homo sapiens, CM4AI KOLF21J CRISPRi Gene Perturbation Atlas, Harmonizome

Up-regulated genes (238):
IGSF8, LCNL1, APOH, HSPB6, POLDIP2, ADRB3, LEP, ZC4H2, DNAJC18, IZUMO3, MLC1, KLHL38, LRRC52, H3C14, ATG9B, CFB, DDC, TMC2, FAM240A, IGSF9, FGR, SLC52A1, NXPE1, RS1, NRN1,
ABITRAM, LOC124909439, LY6G6C, GK3, MYF6, OGG1, CARNS1, C6orf58, AIMP2, OR52N4, TMEM135, OC90, TGM4, GFOD1, GSTA2, MYLK2, CES1, ADGRF5, HBB, C11orf87, MSC, SLC7A9, SAMD5, PCDHA8, DHH,
MMP20, KCNK7, ANGPTL3, PMP2, MAP1LC3A, KAZN, CLEC10A, SLC35B1, SAMD8, WDR45B, SERPINB3, ITGA1, AMIGO1, PCDHB6, PLEK2, CALML6, B3GNT6, CXCL13, MUC20, SEPTIN14, EVI2A, GATA5, LOC114841035, DNMT1, NPAP1,
BEND7, ATP2B3, PGR, PYHIN1, TEX36, STK38, CD1D, IFNL4, FGF16, NPFF, CYP3A43, CPLX3, AGBL4, AVIL, PTGIR, TAF1B, NPSR1, CASQ1, BEX4, PRSS55, ADCK5, ZC3H11D, EPS8L2, HMX3, CLDN22,
H4C14, PTPRH, FKBP6, KCNK3, OR9H1, APOC1, CHI3L2, COX7B2, PCDHGB1, ASTL, RSPO2, LOC124902436, EPX, KIAA1210, LRRC46, HSD11B2, ERFE, DGAT2L6, RORC, CATSPERD, SPATA31H1, PCDHAC2, AQP6, GLUD2, CEBPE,
PLAUR, LILRB3, TRIM77, SLC11A1, KNG1, GNRH2, SELPLG, UPK3BL2, SMIM38, ASGR2, CPXM2, NTRK1, LGI1, RAD50, ROPN1L, LCA5L, COX7A1, CXorf58, ERVV-2, SHISA8, VSX2, TBXA2R, PNPLA2, GGPS1, SLC46A2,
C22orf31, PRG4, TOMM40, TRAPPC3L, CNTF, P2RX3, DUSP6, C8orf89, APOD, SCG5, COMT, SLC34A1, DPYD, OR51B2, TCAP, GOLGA8H, SLFN11, GABRA6, SLC38A8, LY6S, CSTL1, FGF3, F2RL2, MAB21L2, PATE2,
LPA, PLEKHA3, HBA2, OR14A2, ALAS2, C1orf141, CRYBB2, CALHM4, EMILIN3, PEX6, RASSF8, PRRT4, ABCA3, GALNTL5, SPMIP11, CD80, GOLGA8K, BRDT, AWAT1, MLANA, NUTM2D, DNAJC22, SFXN3, CNTNAP5, CYP2A6,
OR2B6, CCDC106, UGT1A8, IZUMO2, BRINP2, MINAR1, OR13A1, SYNGR4, KCNE4, GCOM1, TBX3, ANKRD6, WNT10B, OVOL1, TSSK2, B3GNT8, C8orf34, NECTIN1, BHMT2, LY6H, ODAD1, RPP21, ARMCX3, FAM131C, DAW1,
HLTF, RAB44, KHDRBS3, NMI, LTB, PHC1, HFM1, OR52N2, QNG1, SRMS, SPACA5, LRRC74B, MUC17
